Silenced gene: WBP1
Species: Homo sapiens
Database: CM4AI KOLF21J CRISPRi Gene Perturbation Atlas, Harmonizome

Up-regulated genes (231):
ABCG5, ACTL8, ACVRL1, ADCYAP1, ANGPTL3, ANGPTL8, ANXA8, APOBEC1, APOC3, AQP9, ARHGEF38, ARSF, ASB5, ATP13A4, ATP13A5, BAG3, BCCIP, BCL2L15, BCL7B, BMP5, BRINP1, BSX, C13orf46, C18orf63, C1QTNF9B,
C5AR2, C5orf52, C6, CCL17, CCR1, CD163L1, CDC73, CDH12, CDH19, CDKN2B, CELA3A, CEP290, CES1, CFHR4, CHAD, CHAT, CHIT1, CHRNA1, CHRNG, CIBAR2, CIDEC, CILP, CIMAP1B, CIMIP2B, CLEC20A,
CLEC6A, CLPS, COL4A5, COL9A3, COX7B2, CYBB, DAZL, DDC, DHDH, DLX2, DMRTC1B, DNAJB13, DNASE1L3, DSC1, DUSP9, DYNLRB2, EBF2, ECM1, EPC2, EPX, EZHIP, F7, FBXO40, FCAMR, FMR1NB,
FNDC5, FOXB2, FOXC2, FOXL1, FPR2, GALNT15, GHRH, GIMAP4, GIMAP8, GJA10, GJB3, GLUD2, GNAT3, GOLGA7B, GP1BB, GP2, GPA33, GPHRB, GPKOW, GPR33, GPR82, GPT, GRAP2, H2AC1, H2AL3,
H3C15, HAX1, HCFC1, HCFC1R1, HEPACAM, HK3, HMX3, HNRNPC, HPR, HS3ST6, HSD3B1, IL27, IL33, INTS10, IRX1, ITGB3BP, ITPRIPL2, KCNA5, KCNU1, KIF19, KLHL6, LCE1C, LHB, LOXL2, LRRC55,
LSP1, LTB, LY6H, LY6S, MAG, MEOX1, MFSD2B, MRLN, MRPS5, MS4A12, MT3, NCAPG, NEK8, NFILZ, NKX6-1, NOTUM, NPIPB9, NPR3, NRROS, NT5DC4, NTRK1, OR2J3, OR2L3, OR8J1, PABPC1,
PCDHGA1, PCDHGB2, PITX3, PNOC, PODN, PODXL2, POTEC, POU3F2, PPP1R11, PREX2, PRG4, PRIM1, PRODH2, PVRIG, PYHIN1, RAB44, RASA4B, RASGRP3, RBBP8, RDX, RGPD4, RHBDD3, RLN1, RNF152, RPL35A,
S100A1, SAMD14, SCNN1G, SELP, SLC10A5, SLC38A11, SLC5A7, SLC6A1, SLC6A13, SLC6A7, SLITRK1, SMIM17, SOX1, SPATA31H1, SPINK7, SPMIP10, SPRN, STEAP1, STK40, SVOP, SYNGR4, TAFA1, TBX3, TBXA2R, TEX26,
TEX53, TFAP2A, THRSP, TIMM13, TLX3, TMCO1, TMEM176A, TMEM217, TMEM276-ZFTRAF1, TNKS2, TRIAP1, TRIM63, TRNAU1AP, TUBA3E, TYROBP, UBE2U, UBQLNL, UMODL1, VCPKMT, VCX3B, VIT, VN1R5, WDFY4, WNT7B, XKR3,
ZAP70, ZFYVE27, ZGLP1, ZNF366, ZNF705A, ZNF98
